Organism: Homo sapiens
Source: Enrichr library LINCS L1000 Chem Pert
Set type: genes differentially expressed after treatment with a drug or compound
Resource: https://clue.io/

Up-regulated or higher (5):
DDX10, FBP1, IGF2BP3, KRT18, RGS2

Down-regulated or lower (9):
UGDH, KLF9, JAG1, CEBPB, CADM1, FGFR3, AKR1C1, CLCA4, RPA3

Gene list: LJP007 A549 24H-DCC-2036-1.11
